CRCGN010_HEPG2_24H:F13
Homo sapiens, Harmonizome dataset Carcinogenome Chemical Perturbation Carcinogenicity Signatures

dimethylformamide 42.6 um perturbation at 24 h in HEPG2 (Carcinogenome)

Set type: small molecule perturbation
Association: gene-small molecule perturbation associations by differential expression of gene following small molecule perturbation
Measurement: gene expression by L1000 assay

Increased expression (29):
- ABCC5 (ATP binding cassette subfamily C member 5)
- CXCL2 (C-X-C motif chemokine ligand 2)
- MAPKAPK5 (MAPK activated protein kinase 5)
- CIAO3 (cytosolic iron-sulfur assembly component 3)
- UBQLN2 (ubiquilin 2)
- CCNF (cyclin F)
- NUDT9 (nudix hydrolase 9)
- NOTCH1 (notch receptor 1)
- MAP7 (microtubule associated protein 7)
- HDGFL3 (HDGF like 3)
- CEBPZ (CCAAT enhancer binding protein zeta)
- GATA3 (GATA binding protein 3)
- CLPX (caseinolytic mitochondrial matrix peptidase chaperone subunit X)
- SLC27A3 (solute carrier family 27 member 3)
- GPER1 (G protein-coupled estrogen receptor 1)
- SFTPB (surfactant protein B)
- SDC1 (syndecan 1)
- SHB (SH2 domain containing adaptor protein B)
- ATP11B (ATPase phospholipid transporting 11B (putative))
- CXCL3 (C-X-C motif chemokine ligand 3)
- HECTD4 (HECT domain E3 ubiquitin protein ligase 4)
- CHN1 (chimerin 1)
- KDM5A (lysine demethylase 5A)
- RIC8B (RIC8 guanine nucleotide exchange factor B)
- HSPA8 (heat shock protein family A (Hsp70) member 8)
- TRIM13 (tripartite motif containing 13)
- PRKAG1 (protein kinase AMP-activated non-catalytic subunit gamma 1)
- SMC6 (structural maintenance of chromosomes 6)
- TMED5 (transmembrane p24 trafficking protein 5)

Decreased expression (28):
KDM3A, CNDP2, IARS2, CCNB2, OXA1L, PCNA, MRPS2, THAP11, DSG2, LDHD, POLR2I, TARBP1, CHMP4B, GNAS, CCNB1, RFC2, TLCD3A, FBXL12, SNX11, CD320, ZMIZ1, IDH1, NRIP1, TACR2, EIF4EBP3,
LSM5, COL9A2, CTSV
